Set: GPRC5A knockdown 96h HT29
Species: Homo sapiens
Database: Enrichr library L1000 Kinase and GPCR Perturbations
Set type: genes differentially expressed after knockdown, knockout, mutation or overexpression of the named gene
Resource: https://clue.io/

Up-regulated or higher (300):
TLE1, BMP3, TNXB, GRTP1, GABRQ, CPLX2, RPL9, CIITA, TUBB6, AP5S1, SARDH, MAPK4, RPL27, RPLP1, TTLL5, ATP8B3, BDH1, PLPBP, FSCN2, CELA2B, PCDHA3, FLT3LG, RGS11, TRAPPC3, CAT,
SYNE2, SPIDR, SIGLEC8, XBP1, COQ6, OSGIN2, TBX6, KIF24, RPS27, KRT19P2, OCM2, KNL1, RNF121, PPARA, FABP5, F10, SAA3P, ZNF254, DGKQ, NR2E3, TRIM46, CXCL2, ACR, ECH1, CLSPN,
SLC19A4P, CCT8L2, RPS23, PREX2, DUX4L8, WASHC5, PCBD1, CPLANE1, BMP10, MPC2, ADRA1A, FLJ20712, MYO1C, SNX29P2, PIK3CD, RNPS1, ZNF234, IL10, BLCAP, ADH5, OR3A2, MIR622, MSC, NSUN7, PP14571,
FAM186A, LIPA, RPS24, APOE, HBQ1, CDC25C, DIO3, PCDHA10, PRMT2, LOC100131825, TLN2, CELA2A, MAGEL2, SLC2A4, PPY2P, FAM149B1, LIM2, RAPSN, DUSP21, AAMP, PRSS23, LARP7, ERAP1, ZSWIM1, TRMT44,
LDAF1, CAPN11, GLRA1, NR2C1, CACNA1B, SESN1, SIRT5, ERBB3, FAM120C, CGGBP1, MGAT2, HS3ST3B1, TMEM39A, LFNG, GNPDA1, CAMK4, INTS3, RPSA, IFT54, PVT1, LAMB4, RNF122, ACAD10, FABP2, TM9SF2,
SPPL2B, GRN, HOXD13, MKNK1, CLTC, OPRD1, ZNF862, GALR2, EXOC6B, WDR25, NEUROG2, SLC18A1, NCK2, AGAP2, RAB28, KIFBP, NIN, NFKB2, FLJ13224, ACOX3, RPS6, TIGD6, PPP2R5A, NET1, ST20,
EPO, LOC646934, SSH3, H2BC13, PTPN6, LOC100287590, IFT140, MLXIPL, RPL19, IARS2, SAFB2, CCDC57, PNKP, FOXB1, SHH, SLC9A2, LOC100272228, TSKS, EXOC7, ATP2B3, C13ORF41, IL23A, TAAR3P, ASCL2, SHARPIN,
RPL7A, DIO2, RFNG, ARHGEF10L, ACSL6, UNC93A, RPL13A, B3GNT1, ZNF343, GSDMD, FOXE1, CCDC92, TNKS, MNX1, TONSL, C1orf159, ETV7, RPL30, RPS16, AKAP1, PRCP, DCAF13, TRPV5, ZNF197, HTATSF1,
AXIN1, UPK3A, CDH9, GPR161, VPS26A, ZNF362, LBX1, SPR, WNT4, IDUA, NPHS1, SLC16A10, POLG, MAGEC3, NPHP4, LINC00472, OPRK1, KDM4D, CPSF6, ALX3, FAM182B, IFT38, HOXB8, GABARAPL3, FAM182A,
GIPR, PSMA5, ANP32CP, RPL39, PNLIP, CDH20, TRIM15, GNAT1, MROH9, PPIA, DNPEP, HAAO, CT62, SACK1E, HTR1D, VHL, ANKS1B, CCL7, GLP2R, KLHL36, BAMBI, LARGE1, SMIM2, LOXL1, PAFAH1B3,
SLCO5A1, RNASEL, USP7, MUC6, ZNF16, ZPR1P1, OXA1L, ZNF410, SFRP5, MARCHF5, COLQ, TFAM, TNIP2, RPS15, SGCD, NKX2-5, ZFPL1, MKRN3, NTN3, ABCD4, RPS29, LOC1720, ATG4B, CANT1, B4GALT7,
PATZ1, PRLR, CRYGB, DHX58, ETV2, HADH, H4C1, CDY1, PLEKHH3, H4C7, TRIM48, NSL1, SLC25A23, STXBP2, CFLAR, TADA2A, CNTN1, GHSR, WTAP, RPL24, SMAD6, KDM5A, GRID2, BRAP, MSH4

Down-regulated or lower (300):
MIP, HEYL, ECD, PRR14, H2BC7, HTR1E, ASCL3, SYN3, MAU2, CFAP46, NPY6RP, SLC24A2, RPS10, MASP1, GNAT2, FANCA, PRR34, AURKA, PGRMC1, CST8, ZNF132, IFNA4, IFNA21, PKD1L1-AS1, ADAM20,
CRYBA4, OR6A2, SNX29, LENEP, NMBR, KIAA0319, GSN-AS1, THPO, PGLYRP4, IPPK, KDM5C, LOC100287483, ARHGAP1, SMURF1, EIF4G2, FARS2, SLC66A3, TMEM151B, ATP11A, KIR3DX1, KIR2DL5A, GPR52, NCR2, TPT1, ADGRE3,
CACNA1G, SLC1A7, TRPM6, H2BC6, ALOXE3, SYT2, GML, LOC100131510, TEX13B, TIMELESS, RPAP1, HTR3B, H2BC14, KCNAB1, DOC2A, POP4, AAK1, NOVA2, CCR3, GPX5, SLC8A1, PRAMEF12, ZFYVE9, TRIP11, KCNQ3,
RECQL5, KIR2DL1, MTMR8, FGF5, AOC2, SYT12, MMP27, DLGAP1, HTR1A, KRT37, TSC22D2, KLF12, DDX10, MT4, TACR3, KCNB2, POU6F1, USP22, OTOF, PSG11, FBXL18, TAS2R8, LOC647070, AGRP, DGCR8,
PHTF1, BICRA, MGAT5, ANKRD34C, GRIN2B, EBNA1BP2, SPN, MRPS2, ITGB3, RERE, DHX38, WDR74, EIF2B5, HOXA7, ATXN3L, ADCYAP1R1, TUB, STRN, DOCK5, MRPL19, RAD54L2, PAPPA2, SEMA7A, WNT6, EDA2R,
SMC4, ZC3H7B, MTNR1A, JMJD6, GAD2, MAS1, RASGRF1, GJD2, PRDM9, OR10H1, PRKCE, KCNC3, NIPAL3, EXTL3, H2BC12, HCN4, TAS2R16, WDTC1, FAM131B, TBX5, ADAM18, B3GAT3, SLC25A30, MATN1, PCNX2,
NPC1, HTR7, DRD5, CACNG5, MED8, SPMAP2, CNTN2, TRHR, MAST2, BTG4, ZIC4, HES2, DRAP1, IFNA16, ZNF471, GRIN2A, IFNA6, KRTAP1-3, BTRC, GABRA3, GAS8-AS1, CCZ1, CHRNE, KEAP1, OR12D2,
SMNDC1, GYPE, ATP6V0B, IL21, PPIL2, GPATCH3, FOXN3-AS2, TOP3A, PRDM1, INE1, DIPK2B, TACR1, EFR3B, ZNF74, CHRNB4, RGSL1, EFNA5, ATF7, CNGB3, CT55, DTX3, PCDHB1, LGI2, AKAP6, CCDC30,
PHLDB1, ZNF614, SP2, KRTAP5-8, DCC, GPATCH4, SEC14L3, PLAC4, ITGA2B, PDGFB, RBMY2FP, SLC22A11, GLRA2, CR1, SLC35B1, GFRA4, AP3B2, SMARCA4, HCG4B, ZNF821, TAF6L, CHRM2, OR2H1, OR1D2, HOXA10,
OR1A2, CSNK1E, PDE11A, ERC2-IT1, MCM3, PROSER1, INPP1, PSME3, TDRD1, CXCR1, ZFR2, TEX28, KRT35, CTNNA3, DRP2, SCNN1G, ZNF408, IL5RA, PCGF1, RRP8, DIAPH2-AS1, BTNL2, IFNA7, CFAP74, POU4F2,
CEACAM3, SMPD1, CDH8, RPL35A, HTR1B, ART1, ZNF391, RUNX2, KIR2DL2, DNAH2, NUP133, RRH, SCLY, IFNA10, KMT2D, ZNF695, CHRNB3, MAGEB4, ERN1, PRAMEF10, SIGLEC6, PEX16, TAS2R14, ARR3, DRICH1,
DRD2, DNAH3, OR2B2, LIMK1, AFF2, HYDIN, LAMA4, ACKR2, OR52A1, DDX28, GABPB1, OR5I1, RPS17, KIR2DS3, PLAAT2, FBXO41, RBFA, ANKRD40, PKD2L1, TEC, RAB3GAP2, RDH8, KCNJ14, GADD45A, KRT38
